Organism: Homo sapiens
Source: Enrichr library LINCS L1000 Chem Pert
Set type: genes differentially expressed after treatment with a drug or compound
Resource: https://clue.io/

Up-regulated or higher (30):
AASS, ADH5, ARFGEF1, ARHGAP28, C1QBP, CA12, CACYBP, CALM1, CALU, CASP1, CBFA2T2, CCND3, CHRDL1, CLCN7, CLPX, CMAS, DSG2, DTL, DYRK1B, EP400, EZH1, GNB5, LOXL1, NAXD, NOSIP,
NR3C1, RASA1, STK10, ZNF821, ZNF862

Down-regulated or lower (66):
SH3BP5, ARL6IP1, TGM1, ALG12, FAM234B, CARMIL1, PRPF18, PLS1, PARM1, ATP5PD, ZNF787, CCDC144A, SIRT3, DDR2, HLA-DRA, NOLC1, ZNHIT6, BAZ2A, CD33, DPT, CDK5R1, CD163, DHRS7, ALX3, CA4,
APMAP, GABRR2, CCL5, NRXN2, VIPAS39, ZNHIT3, FAM153A, GYG2, ASIC2, ZNF79, MBOAT7, EHMT1, CPSF7, ZNF783, IFT74, GAPDH, GJB5, DLGAP4, PRL, FKBP1A, PPP1CA, PRAF2, ACTL7A, ATP2A3, ATOX1,
ZNHIT2, CRIM1, TMEM230, ARHGEF4, RNPS1, FAM149B1, NRIP3, JPT2, ENPP1, DYNC1LI2, HDAC6, PDIA3, LINC01565, CDC14B, ATP2C1, ZC3H7B

Gene list: CPC014 HEPG2 6H-hy-10966-10.0
